Gene set: NPY1R knockdown 96h A549
Species: Homo sapiens
Database: Enrichr library L1000 Kinase and GPCR Perturbations
Set type: genes differentially expressed after knockdown, knockout, mutation or overexpression of the named gene
Resource: https://clue.io/

Up-regulated or higher (300):
ACKR4, ACOT11, ADAM3A, ADAMTS6, ADGRB2, ADRA2C, AFAP1, ALDH1A2, ALK, ANKRD36BP2, AP3M2, APBB2, APBB3, ARHGEF12, ASMTL, ATG16L1, ATG3, AVPR1A, BAALC, BIRC7, BLZF1, BPNT1, BTN2A1, C14ORF56, C16orf95,
C1orf105, CACNB4, CACNG5, CBFA2T2, CCHCR1, CCNK, CCZ1, CDC37, CEBPA, CEP162, CEP290, CEP41, CERNA1, CFAP46, CFHR5, CHIC2, CHRNE, CKB, CLUL1, CNOT2, COQ10B, CRYBA2, CYBC1, CYSLTR2, DCAF4,
DDO, DDX27, DDX3X, DENND2B, DGCR6L, DKFZP434C153, DKFZP547G183, DNAAF1, DNAH9, DNAI1, DNAJC28, DOCK6, DRC4, DUX4L8, DYNC1LI2, DYRK1B, DZANK1, EFNA2, EGR3, EHD2, ELOA2, EMSY, EPOR, EXOSC1, FAABTP,
FABP6, FAM135A, FAM182A, FAM182B, FAM204A, FEM1B, FER1L4, FETUB, FEZF2, FGF8, FLJ42627, FOXN3-AS2, FOXRED2, G3BP1, GAA, GABPB1-IT1, GABRB1, GAD2, GADD45A, GALR2, GCM1, GCNT4, GDPD5, GLRA3, GMEB2,
GNGT1, GPALPP1, GPR143, GPR22, GRAMD1C, GRAP, GREM2, GRIA3, GTPBP1, H2AC18, HBEGF, HCG4, HCN4, HHLA1, HP, HR44, HTR2C, HYDIN, IFNA21, IFNA5, IFNA7, IGF2R, IKBKB, IL12RB1, IL21,
INPP4A, INSL5, ITGA9, ITM2C, KAZN, KCNA4, KCNV1, KLF17P1, KLHDC4, KLHL35, KRI1, KRTAP1-3, KRTAP2-4, KRTAP5-8, LNPEP, LOC100093698, LOC100272228, LOC100507164, LOC220077, LOC389906, LOC92249, LPL, LRRC36, LRRC37BP1, LYRM9,
MADCAM1, MAGEC3, MAK, MAP7D3, MAPK14, MCAT, MED4, MEP1B, MFAP1, MFSD6, MGC2889, MICOS10P1, MIEF1, MLXIP, MMP27, MOB1A, MOGAT2, MRPS14, MSH3, MTNR1A, MTRF1L, MUC13, MYO3A, N4BP1, NAA60,
NDOR1, NDUFA6, NFATC2IP, NOP14-AS1, NOTCH3, NPDC1, NPPA, NPR2, NR2E1, NR2F6, NYX, OCM2, OR10H2, OR1E1, OR2B2, OR2H1, OR2J3, OSBPL7, PATJ, PAX4, PCDHA2, PDE6H, PGLYRP4, PKD2L2, PLCXD1,
PMCH, PMS2P4, PODXL2, POU3F2, PPME1, PREX2, PRKG1, PRX, PSG11, PSG7, RAB36, RABL3, RALGAPA1, RFX1, RIT1, RNF146, RPE65, RPP40, RPS6KA6, SAMHD1, SCGB1D2, SH2B2, SHC3, SLC12A4, SLC18A3,
SLC19A4P, SLC1A1, SLC25A16, SLC30A4, SLC34A1, SLC35A1, SLC6A20, SLC9A1, SLIT1, SLITRK2, SNX27, SP110, SPAG8, SPAM1, SPINT3, SSTR5, ST20, STAM2, STXBP5L, SULT1E1, TAB2, TAF13, TAF1C, TAF9B, TAS2R10,
TAS2R14, TBX5, TCF20, TEC, TEKT2, TEX28, TGFBRAP1, THPO, TM4SF5, TMCO6, TMEM8B, TONSL, TP53AIP1, TRAF3IP2, TRAP1, TREM1, TRIM31, TSFM, TTLL5, TXNRD1, UBE2B, UBE2Q1, ULBP1, UPK2, URI1,
USP27X, USP29, USP39, USP6, UTS2, VNN3P, VPS33B, WDR19, WDR41, XIAP, XPNPEP1, ZBED1, ZBTB33, ZNF141, ZNF189, ZNF287, ZNF343, ZNF345, ZNF493, ZNF613, ZNF682, ZNF749, ZNF778, ZNF780B, ZXDB

Down-regulated or lower (300):
MYOZ1, PFN1, VSIG10, DPYSL4, PHB2, PLXNA2, SIPA1L3, DAG1, APBB1, SLC1A5, TLR8, FAM110D, TRIM3, MEX3D, POLQ, ELOC, IFNAR2, FRS3, H4C2, SNPH, ZNF384, DOK4, HIF1AN, C1QBP, USP15,
S100G, ATXN7L1, CT55, ABHD11, MTNR1B, ZNF710, NRP2, LHB, PSMB2, CABP5, AGPS, ZC4H2, HAND2, IKZF5, ARID4B, MTERF1, H4C13, ZDHHC6, GABRG3, SGK2, HMGN2, GUCY2D, SMNDC1, TRIM14, NPAS1,
SUMO4, ZNF208, ELP1, PLA2G3, MTF1, H3-4, GUCA1B, TBL1XR1, POU6F1, TNR, JMJD1C, KDM4D, IAPP, STOML2, TFEB, LOC100129648, KCTD2, MAP6D1, ALOXE3, FGF17, CLDN11, TK1, EMC1, CPLX2, TMEM151B,
LHX5, DARS2, RPS4X, KCNC2, MUC6, ZNF107, VWA7, LAX1, RASSF1, SGCE, PKMYT1, ZNF609, LILRB1, ACADL, SAMD4A, RPS6, APEX1, RPS17, PDLIM4, PTDSS1, FLT3LG, KIR2DL5A, ANTKMT, LOC100506469, DNAJC16,
CPOX, SHISAL1, THADA, MCM6, HOXD9, PLXNC1, RRM2, MYF6, PLSCR1, H2AX, CYP2R1, ENDOU, SCNN1G, HTR1D, CEP164, ANGEL2, PSMB6, CHRD, SLC5A5, B4GALNT1, RBMX, DNMT1, ZPR1, RBP3, AMELY,
PATZ1, SATB1, LFNG, OR10C1, TRMT5, CFAP74, GPATCH3, MRM1, CLIC1, ATP2C2, PLIN2, ORMDL2, DDB2, EIF4EBP1, SLC50A1, PNMA2, BORCS6, CXCR3, RPS29, GFRA2, LOC730227, SLC49A3, HJURP, ZNF443, RBBP5,
ARPP19, FAAP100, SNCAIP, HRH1, HSD17B14, HOXC10, STRA13, ELOA, KLF8, ALOX12, GGCX, COA1, TYMS, P3H3, TMSB15A, ALKBH4, FGF23, RPL12, TBXAS1, GLE1, UBA52, EPHA1, RPAP3, DDC, MXD3,
IL19, POLR2C, RGS7, GAPDH, HOXA2, RECQL4, PACSIN2, TMEM160, ATP8B2, CREB3, DYRK2, KLHDC2, FOXM1, FOXD2, OGG1, CCDC9, CTPS2, UGT8, CACNG1, SVIL, ATRNL1, KCNC4, RPS13, GLRA1, NKRF,
HOXC5, TMEM70, PLGRKT, SNRPA, CACTIN, FANCC, YBX3, CASQ2, EPRS1, NDC1, TOP3B, SMG6, CMKLR1, CBLB, HRC, CYP19A1, ARMC6, CSRP3, B3GNT4, TRBC2, UCP3, HLA-DOA, NDUFA9, ABHD14A, RNF126P1,
FNDC8, ARGLU1, ANKS1B, SMARCD1, INS, REM1, CD24, HBE1, NOP2, C6orf47, IGH, SUMO2, MBD3, TRPV2, RAB30, NUDC, NIPA2, CTSS, ZNF410, HIVEP3, SLC44A4, CPNE7, GLRX5, TRPA1, ADAM18,
MBL1P, OAT, UTP25, MUC3A, PCDHA5, CD3G, THTPA, GTF2H4, ZNF3, KRT37, CD1E, YWHAZ, ZWINT, UBXN6, CUZD1, AGMAT, CACNA1S, IL33, GPN2, KCNA3, TMEM121, RPL23, RCE1, HOXC13, MYNN,
ZNF286A, RDH8, TIMM10, UTP20, DCTN3, LYZL6, NAALADL1, ANXA11, IRF2BP1, ODF1, RMND5B, RAB3D, CDKN2B, GPATCH8, ZNF592, MED21, KRT38, LSM5, WBP11, GRB10, MTPAP, FCHSD2, RPL13P5, SKP1, PDIA4
